Organism: Homo sapiens
Source: Enrichr library LINCS L1000 Chem Pert
Set type: genes differentially expressed after treatment with a drug or compound
Resource: https://clue.io/

Up-regulated or higher (39):
- ABAT (4-aminobutyrate aminotransferase)
- AGT (angiotensinogen)
- ALOX5AP (arachidonate 5-lipoxygenase activating protein)
- BASP1 (brain abundant membrane attached signal protein 1)
- CD24 (CD24 molecule)
- CDKN1A (cyclin dependent kinase inhibitor 1A)
- CST1 (cystatin SN)
- CTSC (cathepsin C)
- DDIT4 (DNA damage inducible transcript 4)
- DNAJB2 (DnaJ heat shock protein family (Hsp40) member B2)
- DNAJC12 (DnaJ heat shock protein family (Hsp40) member C12)
- DSP (desmoplakin)
- EMX2 (empty spiracles homeobox 2)
- ENPP2 (ectonucleotide pyrophosphatase/phosphodiesterase 2)
- EPS8L2 (EPS8 signaling adaptor L2)
- FGFR3 (fibroblast growth factor receptor 3)
- GRB10 (growth factor receptor bound protein 10)
- MAF (MAF bZIP transcription factor)
- MARCKS (myristoylated alanine rich protein kinase C substrate)
- MYO6 (myosin VI)
- NDRG1 (N-myc downstream regulated 1)
- NEFL (neurofilament light chain)
- PPIC (peptidylprolyl isomerase C)
- QPCT (glutaminyl-peptide cyclotransferase)
- RBKS (ribokinase)
- RPS27L (ribosomal protein S27 like)
- SDC4 (syndecan 4)
- SELENOP (selenoprotein P)
- SEPTIN4 (septin 4)
- SESN1 (sestrin 1)
- SOX4 (SRY-box transcription factor 4)
- SOX9 (SRY-box transcription factor 9)
- SPP1 (secreted phosphoprotein 1)
- TNFRSF10B (TNF receptor superfamily member 10b)
- TOX3 (TOX high mobility group box family member 3)
- TP53I3 (tumor protein p53 inducible protein 3)
- TWF2 (twinfilin actin binding protein 2)
- UBXN4 (UBX domain protein 4)
- VSNL1 (visinin like 1)

Down-regulated or lower (15):
CAV1, FGFR2, ALDH1A2, TMPO, TCERG1, NCK1, SNX7, CYP4B1, ATAD2, XIST, SLPI, EFEMP1, ALDH1A3, RAI14, FADS1

Gene list: LJP009 HEPG2 24H-MLN-8054-10
